GSE182680,GSE182683 10 V 11 DEXAMETHASONE HUMAN
Homo sapiens, Enrichr library RummaGEO DrugPerturbations 2025

Study: GSE182680, GSE182683
Set type: genes differentially expressed after treatment with a drug or compound
Resource: https://rummageo.com/

Up-regulated or higher (1005):
AAGAB, ABCB10, ABHD2, ABLIM1, ABRACL, ACADVL, ACAP1, ACD, ACIN1, ACO1, ACSS1, ACSS2, ACTR2, ACTR3, ADA, ADA2, ADCK2, ADD1, ADD3, ADGRG1, ADH5, ADIPOR2, AFF1, AGPAT3, AGPAT5,
AHCYL1, AIMP1, AK4, AKT2, ALCAM, ALDH16A1, ALDOC, ALKBH5, AMPD3, ANAPC16, ANAPC5, ANKRD10, ANKRD27, ANKRD28, ANP32A, ANP32B, ANP32E, AP2A1, AP2A2, AP3S1, APLN, AREL1, ARFGAP3, ARHGAP11A, ARHGAP19,
ARHGAP9, ARHGEF18, ARHGEF7, ARL4C, ARL6IP1, ARLN, ARMC1, ARMC7, ARPC1A, ARPC5L, ARRDC3, ATF6B, ATF7, ATG4B, ATP2B4, ATP6AP1, ATP6V1C1, ATP6V1D, ATP8B3, AURKA, AURKB, BAG6, BAHCC1, BAZ2A, BCAP31,
BCL11B, BET1L, BICDL1, BIRC5, BNIP3, BNIP3L, BORA, BRD1, BRD8, BRK1, BROX, BTBD2, BTN3A2, BUB1, BUB1B, C2orf81, C5orf15, C8orf88, CALCOCO1, CALM3, CAMK4, CAPN1, CAPN5, CAPNS1, CAPZA1,
CAPZB, CARD8, CARMIL2, CASP2, CBFA2T3, CBFB, CBL, CBX1, CBX2, CBX5, CCAR1, CCNA2, CCNB1, CCNB2, CCNF, CCNI, CD5, CD69, CD81, CD84, CDC20, CDC25A, CDC25B, CDC42SE2, CDC45,
CDCA2, CDCA3, CDCA5, CDCA7, CDCA8, CDH4, CDK1, CDK19, CDK2, CDK9, CDKN2C, CDKN3, CELF2, CENPA, CENPE, CENPF, CENPI, CENPT, CENPW, CEP104, CEP135, CEP20, CEP41, CEP55, CEP95,
CERS2, CFAP251, CFAP36, CFH, CHD3, CHMP1A, CHTF18, CIRBP, CKAP2, CKAP2L, CLASRP, CLCN3, CLDND1, CLPTM1, CLPTM1L, CMTR1, CNPPD1, CNTROB, COASY, COG4, COPS5, COPS7B, COPS8, CORO1C, COTL1,
COX7C, CPNE1, CPNE3, CPOX, CPSF1, CPT1B, CRKL, CRTAP, CRTC3, CSDE1, CSNK1D, CSTF3, CTBP1, CTC1, CTDNEP1, CTDSP1, CTHRC1, CTNNBL1, CUL4A, CWC22, CYB561D1, CYB5B, CYBC1, CYTH2, DARS2,
DAZAP1, DAZAP2, DBF4B, DCAF5, DCAF8, DCPH1, DCTN4, DDAH2, DDHD2, DDIT4, DDX28, DDX39A, DDX39B, DDX3Y, DDX42, DDX49, DEDD, DEF6, DEGS1, DENR, DEPDC1, DEPDC1B, DGAT1, DGKD, DHCR24,
DHCR7, DHFR, DHRS3, DLGAP3, DLGAP4, DLGAP5, DNAJB11, DNAJC14, DNAJC5, DNASE1, DNMT3A, DPAGT1, DPP3, DPYSL2, DTL, DTYMK, DYNLL2, DZIP3, E2F3, EEIG1, EFHD2, EFR3A, EGLN1, EHMT2, EI24,
EID2, EIF2AK4, EIF2S3, EIF3A, EIF3F, EIF4E, EIF5AL1, EIF5B, ELAVL1, ELL, ELOVL1, ELOVL4, ELOVL5, EMC4, EMC8, ENO2, EPB41L2, EPHB6, EPSTI1, ERG28, ERVH48-1, ESPL1, ESYT1, ETS1, EZH2,
EZR, FABP5, FADS2, FAM120A, FAM91A1, FANCG, FBF1, FBH1, FBXO21, FBXO25, FDFT1, FDPS, FDX1, FGD5, FKBP1A, FKBP3, FKBP5, FKBP8, FLOT2, FN3KRP, FUS, FYB1, GAA, GABPA, GALNT2,
GANAB, GDNF, GET1, GGA2, GGT7, GIMAP2, GLE1, GLUL, GNA15, GNAI2, GNB1, GNB2, GNG2, GNG5, GNL1, GNPDA1, GOLGA7, GOLPH3, GPATCH8, GPBP1L1, GPR162, GPSM3, GRB2, GRINA, GRK3,
GRSF1, GTF2A1, GTF2F1, GTF2I, GTF3C2, GTF3C5, GTPBP6, GTSE1, GUSB, H2AZ2, H3-3B, HACD4, HADH, HAUS8, HDAC3, HDAC7, HECTD3, HGS, HGSNAT, HIRIP3, HJURP, HLA-E, HLTF, HMG20A, HMGB1,
HMGB2, HMGB3, HMGCR, HMGCS1, HMGN1, HMGN3, HMGN4, HMGN5, HMMR, HNRNPA0, HNRNPA1, HNRNPA2B1, HNRNPA3, HNRNPAB, HNRNPD, HNRNPDL, HNRNPH2, HNRNPH3, HNRNPL, HNRNPM, HNRNPU, HNRNPUL2, HOOK2, HP1BP3, HPCAL1,
HPRT1, HS6ST1, HSD17B11, HSDL1, HSPE1, IDH1, IDH3B, IGF2R, IGFBP2, IL17RA, IL2RG, IL32, ILF3, ILKAP, INSIG1, INTS1, INTS15, IQCE, IQSEC1, IRF3, ITGAL, ITGB1, ITGB1BP1, ITM2A, JAM3,
JPT1, JPT2, JUND, KAT2A, KAT5, KCNAB2, KDELR1, KDM2B, KDM3A, KDM3B, KDM4B, KDM7A, KHDRBS1, KHSRP, KIAA1143, KIAA1191, KIF11, KIF14, KIF15, KIF20A, KIF20B, KIF23, KIF2C, KIF4A, KIF5B,
KIFC2, KLF10, KLF13, KLHL36, KPNA2, KPNA6, KPNB1, LAMP1, LAPTM5, LBR, LDLR, LETMD1, LIMS1, LIX1L, LMBR1, LMF2, LMNB1, LMNB2, LOC112694756, LPCAT1, LPCAT3, LRCH4, LRIG1, LRRC59, LSM6,
LSP1, LUC7L2, MACO1, MAFK, MAGED1, MAGI1, MAN2B1, MANEA, MAP2K2, MAP2K7, MAP3K20, MAP4K1, MAPK1, MAPK11, MAPRE1, MARCHF8, MARCKSL1, MARF1, MARK2, MAT2A, MBTPS2, MDFIC, MDH1, MEAF6, MEAK7,
MED10, MED14, MED23, MED30, MEF2A, MELK, MEN1, METAP1, METTL17, MGAT4B, MIER1, MIMS1, MLF2, MLLT1, MLXIP, MMP1, MOGAT1, MOGS, MOV10, MPPE1, MPZL1, MRFAP1, MRPL12, MRPS27, MRS2,
MSI2, MSL1, MSL3, MTA3, MTCH2, MTHFR, MTMR14, MTMR4, MTPN, MUSK, MYD88, MYO1E, MYO1G, MZT1, NAA10, NAA40, NACA, NAGA, NAP1L1, NAT8, NAXD, NCAPD2, NCAPD3, NCAPG2, NCAPH,
NCKAP1L, NCLN, NCOA5, NDFIP1, NDUFB2, NDUFB4, NDUFS5, NDUFS6, NEIL2, NEK2, NEK7, NELFCD, NEU3, NEURL4, NFRKB, NFYA, NFYB, NGLY1, NIBAN2, NIPSNAP3A, NLRP4, NMD3, NNT, NPLOC4, NPPC,
NRAS, NRDC, NREP, NRM, NRN1, NSA2, NSD2, NUCB1, NUCKS1, NUDT19, NUP188, NUP210, NUP50, NUP54, NUP58, NUP85, NUSAP1, NXPE3, NXT2, ODF2, OSBPL5, OSBPL8, OTUB1, P2RY10, PABIR2,
PABPC4, PABPN1, PACS1, PAFAH1B1, PAGR1, PARP1, PATL1, PBK, PBX2, PCBP1, PCBP2, PCLAF, PCMT1, PCMTD2, PCYT2, PDCD6, PDE7A, PDPK1, PDRG1, PDXP, PEBP1, PELP1, PEX5, PFKFB3, PFKFB4,
PFKL, PGK1, PGM2, PGRMC2, PHF11, PHF19, PIAS3, PIF1, PIGX, PIK3R3, PIP4K2B, PIP4K2C, PIP4P1, PITPNA, PKM, PKN2, PLEKHA2, PLEKHB2, PLK1, PLK4, PLPBP, PLS1, POC1A, POFUT2, POGLUT3,
POLDIP3, POLGARF, POLR1D, POLR2A, POLR2B, POLR2H, POLR2K, POLR3E, POM121C, POMGNT1, PPDPF, PPIG, PPIL2, PPM1B, PPP1R11, PPP1R12C, PPP1R18, PPP1R21, PPP1R9B, PPP2R2D, PPP2R5C, PPP2R5D, PPP4C, PPTC7, PRC1,
PRKAR1A, PRKCA, PRKD2, PRKDC, PRPF31, PRPF38A, PRPF38B, PRPSAP1, PRR11, PRR13, PRTFDC1, PSD4, PSMA1, PSMB2, PSMB7, PSMD14, PSMD2, PSMD5, PSME1, PSME3IP1, PTBP1, PTBP3, PTGR3, PTK7, PTMS,
PTPN11, PTPRA, PTPRC, PTS, PTTG1IP, PVRIG, PXDN, PXYLP1, QKI, RAB27A, RAB33B, RAB37, RAB43, RAB5B, RABL3, RABL6, RAD21, RAD54L, RAD9A, RAI1, RAP1A, RAPGEF1, RASA3, RASGRP1, RASSF2,
RASSF3, RAVER1, RBBP6, RBBP7, RBL2, RBM14-RBM4, RBM17, RBMX, RCAN3, RCBTB1, RCCD1, RCOR1, RCSD1, RECQL4, REEP4, RER1, RETREG1, RFC3, RGPD1, RGS10, RHOA, RHOH, RING1, RMDN1, RMP64,
RNASE1, RNASE3, RNASEH1, RNF10, RNF138, RNF41, RNF7, RNLS, RNMT, RNPEP, ROCK1, RPL3, RPL7, RPS27, RRP7A, RSBN1, RUMY2, RUNX1, SACK1D, SAE1, SAMTOR, SAP18, SAPCD2, SARAF, SBF1,
SCD5, SCGB1D1, SCPEP1, SDAD1, SDF4, SEC14L3, SEC23IP, SEC62, SEH1L, SEMA4D, SENP3, SEPHS1, SEPTIN1, SEPTIN6, SEPTIN7, SEPTIN8, SEPTIN9, SERBP1, SERPINB1, SERTAD2, SF1, SF3B4, SF3B6, SFXN1, SGO2,
SH2D1A, SH3BP1, SH3PXD2A, SHCBP1, SIGIRR, SIRT1, SIRT7, SLA2, SLC11A2, SLC14A1, SLC25A1, SLC25A10, SLC25A24, SLC26A6, SLC2A1, SLC2A3, SLC35B4, SLC35E1, SLC35E2B, SLC61A1, SLC9A8, SLFN13, SLFN5, SLIT3, SMARCD1,
SMC1A, SNRPA1, SNTA1, SNU13, SNX1, SNX17, SNX4, SOAT2, SON, SOX4, SPAG5, SPDL1, SPHK2, SPPL2B, SQLE, SREBF2, SRPK2, SRRT, SRSF2, SRSF6, SRSF7, SRSF9, SSBP1, SSBP3, SSNA1,
SSR2, STAG2, STAMBPL1, STARD3, STARD7, STAT1, STAT5B, STAT6, STIM1, STING1, STK11, STK11IP, STK25, STK38, STK38L, STK39, STMN1, STX16, SUMF2, SUMO2, SUN2, SUPT5H, SURF1, SUV39H1, SYCP2,
SYNJ2, TAC4, TACC3, TAF15, TAF5L, TAF7, TAFAZZIN, TAGLN2, TAOK2, TARDBP, TAX1BP3, TBC1D4, TBC1D9B, TC2N, TCAF1, TCAIM, TCEAL8, TCF19, TCF7, TCF7L1, TCIRG1, TELO2, TESK1, TEX261, TFCP2,
THEMIS, THOC2, THOP1, TIA1, TIAL1, TICRR, TIMELESS, TLN1, TMED8, TMEM106C, TMEM123, TMEM164, TMEM167B, TMEM209, TMEM254, TMEM87B, TMEM94, TMF1, TMOD3, TMPO, TMX1, TMX2, TNPO2, TOMM40L, TOP1,
TOP2A, TOR1B, TOX, TPD52, TPD52L2, TPI1, TPM3, TPM4, TPX2, TRABD, TRAFD1, TRAIP, TRAPPC1, TRIB2, TRIM14, TRIM41, TRMU, TROAP, TRPV2, TSPAN7, TTC9C, TTF2, TTYH3, TUBB, TUBGCP6,
TUG1, TXNDC12, TXNDC9, TYMS, U2AF1, UBA1, UBE2C, UBE2E1, UBE2H, UBE2J1, UBE2J2, UBE2K, UBE2M, UBE2R2, UBE2T, UBE2V2, UBL3, UBP1, UBQLN2, UBTD2, UBXN4, UCHL5, UCP2, UFC1, UHRF1,
ULK1, UPF3A, USB1, USP22, USP24, USP5, USP51, VAMP2, VAPB, VAV1, VDAC3, VEZF1, VGLL4, VHL, VIM, VIPR2, VKORC1, VPS26B, VPS39, VPS4B, WBP1, WBP11, WBP2, WDR1, WDR6,
WIPF2, WSB1, XPNPEP2, YBX2, YKT6, YTHDC1, YTHDF2, YWHAZ, ZBTB2, ZBTB5, ZC3H3, ZCCHC3, ZDHHC13, ZDHHC18, ZDHHC20, ZFP36L2, ZFP91, ZFTA, ZFTRAF1, ZNF160, ZNF213, ZNF22, ZNF395, ZNF512, ZNF654,
ZNF706, ZNF761, ZNRF1, ZSCAN25, ZWINT

Down-regulated or lower (144):
- ACBD6 (acyl-CoA binding domain containing 6)
- ADM2 (adrenomedullin 2)
- AEN (apoptosis enhancing nuclease)
- AFG2A (AAA ATPase AFG2A)
- AHI1 (Abelson helper integration site 1)
- ALDH7A1 (aldehyde dehydrogenase 7 family member A1)
- ALS2 (alsin Rho guanine nucleotide exchange factor ALS2)
- ANKRD33B (ankyrin repeat domain 33B)
- ANKRD44 (ankyrin repeat domain 44)
- ARSG (arylsulfatase G)
- ASS1 (argininosuccinate synthase 1)
- ATF5 (activating transcription factor 5)
- BACE2 (beta-secretase 2)
- BAZ2B (bromodomain adjacent to zinc finger domain 2B)
- BCAT1 (branched chain amino acid transaminase 1)
- BLOC1S6 (biogenesis of lysosomal organelles complex 1 subunit 6)
- C5 (complement C5)
- C5AR2 (complement C5a receptor 2)
- CC2D2A (coiled-coil and C2 domain containing 2A)
- CCDC30 (coiled-coil domain containing 30)
- CCM2 (CCM2 scaffold protein)
- CD300A (CD300a molecule)
- CEACAM19 (CEA cell adhesion molecule 19)
- CFLAR (CASP8 and FADD like apoptosis regulator)
- CIITA (class II major histocompatibility complex transactivator)
- COXFA4L2 (cytochrome c oxidase hypoxia associated subunit FA4L2)
- CPLANE1 (ciliogenesis and planar polarity effector complex subunit 1)
- CR2 (complement C3d receptor 2)
- CRACD (capping protein inhibiting regulator of actin dynamics)
- CRX (cone-rod homeobox)
- CSKMT (citrate synthase lysine methyltransferase)
- CTTNBP2 (cortactin binding protein 2)
- DIMT1 (DIM1 rRNA methyltransferase and ribosome maturation factor)
- DMD (dystrophin)
- DNAH11 (dynein axonemal heavy chain 11)
- DOCK5 (dedicator of cytokinesis 5)
- DPF3 (double PHD fingers 3)
- DTX1 (deltex E3 ubiquitin ligase 1)
- DUSP6 (dual specificity phosphatase 6)
- EMP2 (epithelial membrane protein 2)
- ERBB3 (erb-b2 receptor tyrosine kinase 3)
- ERCC8 (ERCC excision repair 8, CSA ubiquitin ligase complex subunit)
- ERN1 (endoplasmic reticulum to nucleus signaling 1)
- FAXDC2 (fatty acid hydroxylase domain containing 2)
- FGFR1 (fibroblast growth factor receptor 1)
- FOS (Fos proto-oncogene, AP-1 transcription factor subunit)
- FOSB (FosB proto-oncogene, AP-1 transcription factor subunit)
- FOXL2NB (FOXL2 neighbor)
- FRMD4A (FERM domain containing 4A)
- GARS1 (glycyl-tRNA synthetase 1)
- GASK1A (golgi associated kinase 1A)
- GOLGA6L7 (golgin A6 family like 7)
- GPR151 (G protein-coupled receptor 151)
- GREB1L (GREB1 like retinoic acid receptor coactivator)
- H1-2 (H1.2 linker histone, cluster member)
- H2BC15 (H2B clustered histone 15)
- H4C15 (H4 clustered histone 15)
- HERPUD1 (homocysteine inducible ER protein with ubiquitin like domain 1)
- HES4 (hes family bHLH transcription factor 4)
- HRH2 (histamine receptor H2)
- IARS1 (isoleucyl-tRNA synthetase 1)
- IER3 (immediate early response 3)
- IL21R (interleukin 21 receptor)
- ITPR1 (inositol 1,4,5-trisphosphate receptor type 1)
- JDP2 (Jun dimerization protein 2)
- KDM5B (lysine demethylase 5B)
- KLRD1 (killer cell lectin like receptor D1)
- LARS1 (leucyl-tRNA synthetase 1)
- LOC102724560 (cystathionine beta-synthase like)
- LRRC2 (leucine rich repeat containing 2)
- LRRC75A (leucine rich repeat containing 75A)
- LYL1 (LYL1 basic helix-loop-helix family member)
- LZTFL1 (leucine zipper transcription factor like 1)
- MAFB (MAF bZIP transcription factor B)
- MARS1 (methionyl-tRNA synthetase 1)
- MBD5 (methyl-CpG binding domain protein 5)
- MCF2L2 (MCF.2 cell line derived transforming sequence-like 2)
- MDN1 (midasin AAA ATPase 1)
- MOGAT3 (monoacylglycerol O-acyltransferase 3)
- MORC4 (MORC family CW-type zinc finger 4)
- NABP1 (nucleic acid binding protein 1)
- NEDD4 (NEDD4 E3 ubiquitin protein ligase)
- NMNAT3 (nicotinamide nucleotide adenylyltransferase 3)
- OR10T2 (olfactory receptor family 10 subfamily T member 2)
- OR1I1 (olfactory receptor family 1 subfamily I member 1)
- OR2AT4 (olfactory receptor family 2 subfamily AT member 4)
- OR7D2 (olfactory receptor family 7 subfamily D member 2)
- ORC6 (origin recognition complex subunit 6)
- OXNAD1 (oxidoreductase NAD binding domain containing 1)
- P2RY14 (purinergic receptor P2Y14)
- PCDHGA5 (protocadherin gamma subfamily A, 5)
- PCNX2 (pecanex 2)
- PIEZO2 (piezo type mechanosensitive ion channel component 2)
- PLEKHA5 (pleckstrin homology domain containing A5)
- PLGLB1 (plasminogen like B1)
- PPM1D (protein phosphatase, Mg2+/Mn2+ dependent 1D)
- PRR5 (proline rich 5)
- PTGIS (prostaglandin I2 synthase)
- PYCR1 (pyrroline-5-carboxylate reductase 1)
- RAB26 (RAB26, member RAS oncogene family)
- RBPMS (RNA binding protein, mRNA processing factor)
- RGPD5 (RANBP2 like and GRIP domain containing 5)
- RHOB (ras homolog family member B)
- RND3 (Rho family GTPase 3)
- RPS6KA5 (ribosomal protein S6 kinase A5)
- RSPH9 (radial spoke head component 9)
- SCN3A (sodium voltage-gated channel alpha subunit 3)
- SCN7A (sodium voltage-gated channel alpha subunit 7)
- SCN9A (sodium voltage-gated channel alpha subunit 9)
- SCUBE3 (signal peptide, CUB domain and EGF like domain containing 3)
- SERPINE1 (serpin family E member 1)
- SGK1 (serum/glucocorticoid regulated kinase 1)
- SHC4 (SHC adaptor protein 4)
- SLC3A2 (solute carrier family 3 member 2)
- SLC43A1 (solute carrier family 43 member 1)
- SLC4A8 (solute carrier family 4 member 8)
- SLC6A20 (solute carrier family 6 member 20)
- SLC6A9 (solute carrier family 6 member 9)
- SLC7A11 (solute carrier family 7 member 11)
- SNAI1 (snail family transcriptional repressor 1)
- SNAP25 (synaptosome associated protein 25)
- SP8 (Sp8 transcription factor)
- SRGAP2 (SLIT-ROBO Rho GTPase activating protein 2)
- STON2 (stonin 2)
- TAFA2 (TAFA chemokine like family member 2)
- TAS2R13 (taste 2 receptor member 13)
- TBX2 (T-box transcription factor 2)
- TEX53 (testis expressed 53)
- TIGD1 (tigger transposable element derived 1)
- TMEM132D (transmembrane protein 132D)
- TRABD2A (TraB domain containing 2A)
- TREML2 (triggering receptor expressed on myeloid cells like 2)
- TRIB3 (tribbles pseudokinase 3)
- TRIM22 (tripartite motif containing 22)
- TRPC5 (transient receptor potential cation channel subfamily C member 5)
- TULP4 (TUB like protein 4)
- UGGT2 (UDP-glucose glycoprotein glucosyltransferase 2)
- UNC80 (unc-80 subunit of NALCN channel complex)
- UTRN (utrophin)
- UTY (ubiquitously transcribed tetratricopeptide repeat containing, Y-linked)
- XPOT (exportin for tRNA)
- YPEL2 (yippee like 2)
- ZNF460 (zinc finger protein 460)
- ZNF90 (zinc finger protein 90)
